# AA-46-GL76_1uM

Organism: Homo sapiens
Source: Harmonizome dataset NIBR DRUG-seq U2OS MoA Box Gene Expression Profiles
Set type: drug perturbation
Association: gene-drug perturbation associations by differential expression of gene following drug perturbation
Measurement: gene expression by RNA-seq

Dose=1uM, Chloroquine, Apoptosis Inducers;Thiamine uptake inhibitor targeting SLC19A3 (Novartis, 2719)

Increased expression (199):
FKBP1A, PKIG, TUBB, OAZ1, RHOG, NDUFA11, TIMP1, IMPDH2, LMNA, ARF1, KRT17, CDC20, C12orf57, CTSD, RPS18, COX8A, TINAGL1, SEC61A1, PRRX2, RRP9, RNPEP, PPP2R1A, AP2S1, CSNK2B, TBCB,
SNRPB, RPS5, TAGLN, LSM7, TRAP1, ROMO1, RPL28, ATOX1, RPS15, MCM4, PRAF2, UBE2L3, MICOS13, VPS28, MAPK12, MCM6, NDUFA3, C1QL1, TNIP1, BSG, ZNF740, DDIT4, HMGA1, LGALS3BP, CENPM,
APEH, LBHD1, CIB1, LGALS1, BCAR1, ZNRD2, KRT81, OLFML3, WASF2, FAU, COX6B1, HSPB1, UCK2, RNF145, MBOAT7, APRT, PEX39, TMEM258, GRINA, FAM174C, FADS2, RPL37A, MFAP2, LINC02762, MYL6,
MYL12B, GSDMD, ZDHHC8, PDLIM4, EIF3C, SCAND1, PRPF38B, UBE2C, FKBP1C, RABAC1, PSORS1C1, TIMM17B, MAP1S, NCSTN, C1S, DLGAP3, EIF2B3, CD81, SNX8, SNAPC2, TIMM8B, HSD17B10, PDE4A, THOC6, NRM,
SERP1, MYL9, PPDPF, CORO1C, ASPSCR1, LOC112694756, MMP14, NHP2, CORO1B, HSPA4, TMEM117, PPIE, AURKAIP1, PPP1CA, KRT80, URGCP-MRPS24, MVP, SMIM29, CCND3, VAPA, LAS1L, PTOV1, MICALL1, APLP1, RNASEK,
ACTN4, POLR2L, GNG5, FXYD6-FXYD2, MRC2, MZT2B, SMARCC2, ATP5ME, PIH1D1, ECHS1, AXL, SELENOW, DCTD, KIAA1210, RARA, HSPBP1, PYCR1, NT5DC2, RPL18A, NAA10, TPI1, SEMA7A, HYAL2, FES, CST3,
MYO9B, PRDX2, CD44, AGTRAP, PLEC, BCL2L2-PABPN1, DISP3, YIF1A, TNNI3, GBP2, MPG, POLL, POU4F3, GPC1, NAA38, SNRPA, CPNE1, HDLBP, UQCR11, MT1E, NUCB1, UBXN1, DOCK2, PHPT1, SSNA1,
CTSH, FTL, MAGI1, MVD, RUVBL2, CLU, NIBAN2, PFKP, NDUFB7, PHF5A, PNPLA6, ECI1, PEX14, GAPDH, ZNF551, EHD4, CTDSP1, C1QTNF6, LMF2, AGPAT2, TMEM109, FAAP20, NAA60, DAZAP1

Decreased expression (440):
TMA7, RPL12, RPL7A, DYNLL1, EEF1D, RPL34, RPL27A, RPS17, RPL23, DDX5, XAGE1A, RPS23, RPL3, LAMTOR5, ACTG1, RPL30, WWOX, PSMB5, PXMP2, KRT10, COA4, HNRNPD, RPS27A, HNRNPA2B1, RPL10A,
RPS8, CLPTM1L, FAM32A, TFDP1, LAYN, CHCHD1, TAF9, RPS12, CIAPIN1, DNMT1, NCBP2, GNAS, SEC61B, TPM1, RPL4, STMN1, RPLP0, MRPL57, TIMM10, TACC3, PSMB4, SELENOH, CASP4, TCF7L1, MRFAP1,
RAN, RPS20, RPS4X, MRM2, EIF1, TARDBP, UAP1, PRPF4, FAM47E-STBD1, LRRC37B, NMT2, SRSF6, RPL21, CHCHD2, TOMM5, HNRNPAB, LAPTM4B, EMC8, UQCRFS1, RABEP1, PPP2R5D, CDA, ELAVL1, KIF4A, RPS26,
TPT1, LDHB, GNL3, RPS7, MELK, NDN, RPL9, COX7A2, SLC19A1, HACD3, GALT, ZSCAN2, NAA40, NDUFS2, MAGEA3, NDUFB2, TMPO, PDCD2, PDIA6, UQCRQ, PRDX1, TRIP12, SNRPC, POLR3E, RPL39L,
ECE1, MRGBP, MRPS35, TPGS2, AIFM1, PFN2, RPL8, CDK5RAP3, PCLAF, PYURF, AP3M1, HINT1, ABI2, TRA2A, SFPQ, FHL2, PTMA, CMC2, AK5, UQCRH, PPP1CB, DCTN3, UBE2L5, MTCH1, EIF4G2,
RBM12, CMC4, GLRX5, RTF2, UMAD1, MAGEA4, CCND2, RACK1, SOD1, UBALD2, RPL19, PPP1CC, RAB1A, SPPL2A, HSPA14, EID1, PITRM1, SRSF3, PTTG1IP, POTEF, PSMD8, COMMD3, RPL6, NME1-NME2, NCBP2AS2,
DNM1L, EEF1A1, HNRNPR, VPS72, AMIGO2, MRPL14, JTB, PET117, AKR1B1, RBBP6, SIVA1, NBEAL1, MAPK11, SMYD2, EIF3B, PEPD, RGPD1, HSBP1, SMIM12, BZW2, RPS13, CAPN2, ADNP, CDK4, COXFA4,
SLTM, SNRPB2, DHX16, RPL32, CENPX, VMA22, KTN1, SNRPG, RPSA, SNRPN, DCTPP1, RNF103-CHMP3, SETD2, CENPF, SDF2, CEBPG, ATP5PF, ATP5MC3, ABCD4, POLR3C, UBAC1, PTPMT1, SACK1D, SEC13, TMEM123,
MTHFD1L, TADA3, SF1, ATP5F1B, SFT2D1, SLC25A4, DNAJA1, MRPL48, CXorf38, NLRP2B, PCID2, RPS25, NACA, PPP1R12C, BEX2, DGUOK, TXNL4A, ZSCAN29, B2M, EIF4ENIF1, BROX, YBX1, DERPC, ATP6V1G1, TELO2,
PAPSS2, NUP85, MSH6, STX6, PLAA, PARD6G, LSM5, OSBPL10, DHX38, MCM3, GTSE1, SLC7A6OS, VAMP1, CCT6A, PSMG2, PARK7, PPA1, TAF7, CNBD2, NOLC1, EXOSC8, CBX2, ATP5PB, EBNA1BP2, SPAG7,
XPO7, CTNNBIP1, TUBA1B, RPL17-C18orf32, CDC42, PPCDC, HMG20A, DBI, TMED10, MACF1, PAGE2, C1orf122, MRPL43, SPIDR, SEC11A, TUBB6, MAT2B, SLC12A4, TP53BP1, RHNO1, CENPW, PPIA, GPRIN1, VPS26A, SRSF9,
CCDC85C, LMTK2, S100A10, PPP2R2A, COX5A, POLE3, METTL23, AP1G2, FAM168B, BTF3L4, SUN3, RPS14, IL13RA1, BTN3A3, RBMS1, MRPL20, REXO2, FYCO1, TSPAN6, COX6C, TSEN34, AVL9, NUP62, NAA50, NPM1,
DRAP1, MTMR12, COTL1, CEP250, PREPL, CFH, FARP1, SMU1, NREP, STK38, SRP14, CFAP20, FAM53C, FAM219A, MOK, EIF3L, LRRC42, ZPR1, STARD8, TMED3, SPRED2, RPL37, HP1BP3, RAD21, CNDP2,
CAV1, MID1IP1, UBXN4, CDIPT, ANXA2, HSP90AB1, TMEM230, ARPC3, NDUFA12, DNAJC14, RTN3, SRR, MRPS27, SDHAF3, TTL, FUBP3, VMA21, GDI2, ST6GALNAC6, CDKN2C, TPST1, MRPS7, BDH1, CDK2AP1, TRIM37,
GLS2, MAP3K13, LRRC20, ENKD1, IFT46, ARLN, RPL35, MYL12A, BZW1, SLC27A3, SAFB, CAP1, USP54, TMSB4X, CDKN3, ACP2, SEH1L, FXR1, GOLGA4, PSMB7, LIMK2, TMEM106C, POLGARF, DZIP1, MCL1,
AK1, USP39, FAM111A, RBM3, RPL36AL, FBN2, CCNQ, FTH1, COPRS, PDIA3, DDX56, GSPT1, CHURC1, PRKCA, MFF, PTS, DEF8, PNMA1, DEXI, POLR1B, CCNL2, CSTF2, GLT8D1, BLOC1S1, COA3,
CLSPN, QRICH1, CKS1B, RAB34, CSTF3, TOMM40L, GRPEL2, NRG1, PUF60, TMEM14A, PAGE2B, MED14, GJB3, UBAP2, DXO, RGS10, CCDC142, C6orf62, TMEM52, VPS37B, SWI5, SERF1A, RTKN2, IRAK1, RBIS,
COX11, HDAC2, ARL5A, UBE2E3, LAMTOR2, NENF, PPRC1, PHC1, XPC, PLCE1, PSPC1, NOTCH2NLC, KYAT1, TTF2, USP1

Link: https://pubchem.ncbi.nlm.nih.gov/compound/2719
